GSE101239 4 V 2 VALPROIC ACID MOUSE
Mus musculus, Enrichr library RummaGEO DrugPerturbations 2025

Study: GSE101239
Set type: genes differentially expressed after treatment with a drug or compound
Resource: https://rummageo.com/

Up-regulated or higher (1077):
Dnajb4, Lhfpl3, Colgalt2, Sox10, Erf, Timp4, Tpm1, Ccdc122, Sipa1, Tgm5, Chpt1, Coro2b, Ppp1r3c, Antxr2, Col16a1, Fhl1, Thbs2, Tmem229a, Gdpd2, E2f1, Sgms1, Aqp4, Abtb2, Cables1, Fgf1,
C1qtnf6, Arsb, Tcf24, Cpne9, Taf9b, Itgb8, Grm3, Sema6a, Vstm2l, Pcdh15, Col1a2, Mif4gd, Fermt2, Adcy2, Cxcr4, Arhgef6, S100b, Ankrd34b, Nqo2, Fgfr1, Atp13a3, Pltp, Stat3, Ubl3, Metrn,
Tmbim1, Ston2, Calcrl, Pde3a, Raver2, Ptch1, Smoc2, Pcca, Parva, Ahr, Slc25a37, Marchf1, Parp12, Tmem64, Mad2l2, Slc7a2, Wipi1, Fgfr3, Itih5, Sspn, Pdgfrl, Tnrc18, F13a1, Egfr, Pcsk6,
Tgfbi, Pld2, Lgi3, Dpy19l4, Axin2, Pgcka1, Mthfd1l, Atp10b, Sash1, Hrk, Gjb2, Cryab, Cp, S1pr1, Rcan3, Erap1, Dll4, Eogt, Nxt2, Paqr4, Cln6, Plce1, Azin2, Tmem47, Zc3hav1,
Sdc2, Afap1l1, Prex2, Jam2, Btbd3, Plekhb1, Dgkb, Rapgef3, Zhx1, Map3k1, Sgsh, P2rx7, Il6st, Reep3, Rnf213, Pik3r1, Tram1, Tlr3, Slc12a2, Lamp1, Ntrk2, Eps15, Aebp1, Hip1, Wasf3,
Col4a5, Ablim2, Cisd3, C1ql1, Itpr3, Cdc42bpg, Padi2, Cnp, Btbd17, Acads, Lrrn1, Itga4, Tril, Rab20, Mcu, Lipa, Fa2h, Mtnr1b, Vwa3b, Stx17, Syde1, Ccdc141, Qtrt2, Tgfb1i1, Fbxo2,
Tmem255a, Mxra7, Etv5, Tmem51, Rhoq, Meox1, Atp1b3, Pyroxd2, Pnp, Pura, Spry1, Cav1, Bcap29, Zfp36l1, ZNF853, Hspa2, Pbxip1, Gramd2b, Wscd2, Slc25a42, Cmtm4, Emc7, Kank1, Cd274, Nid2,
Mxra8, Atp1a1, Mt3, Zeb1, Tagln2, Daam2, Entpd5, Ttyh1, Pon2, Bid, Tom1l1, Dram2, Grtp1, Lcat, Tspan7, Ptpre, Pcdh20, Sirpa, Irak2, Hapln1, Scara3, Cirop, Trpc3, Bfsp2, Mcur1,
Abca1, Tmem63a, Msn, Lxn, Acsf2, Mfge8, Shfl, Shisal1, Add3, Apoc1, Map6d1, Dok7, Fkbp14, Zfp488, Ppfibp1, Dnaaf3, Sh3bp4, Diablo, Hacd4, Prr5l, Ppargc1a, Inpp4b, Nupr1, Emp1, Id3,
Fos, Gjb6, Slc2a9, Dio2, Klf15, Ltbr, Abhd3, Zdhhc23, Ehd3, Rreb1, Snx18, Tlcd4, Adam9, Swap70, Brinp3, Glul, Anxa6, Slc25a34, Rsu1, Nudt7, Slc7a11, Col23a1, Gnpda2, Apoe, Tm7sf3,
Il11ra1, Cpne7, Lrig1, Zbtb20, Psph, Gpr37l1, Arap2, Cyp4v3, Plin3, Sacs, Cebpd, Snx9, Olig1, Mbnl1, Slc14a1, Hadhb, Gas6, Kcnj16, Ccr1, Cacng5, Sema6d, Slc4a4, Ngef, Lrrk2, Tnfrsf13b,
Rftn2, Utrn, Spry2, Tecta, Spats2l, Rora, Esyt1, Sgms2, Bcam, Tmem176a, Cmtm5, Lamb1, Usp2, Scrg1, Lifr, Lsp1, Ctdsp1, Eif4e3, Ca8, Nxpe4, Gli1, Tns3, Chst3, Nrxn1, Elovl5,
Rhbdf1, Rab31, Tst, C1ql3, Cspg5, Stk17b, Tnfaip8, Pde3b, Septin4, Lfng, Slc19a1, Gna13, Mtmr10, Sptb, Tmem18, Lmbrd1, Abhd4, Prkcq, Prxl2c, Tmod1, Neurod1, Gabra4, Rnf13, Tspan4, Emp2,
Fbxo44, Wipf1, Mr1, Degs1, Clcn5, Cdip1, Csdc2, Svep1, Plekhg1, Tbc1d1, Rcor3, Gfra1, Erln, Gpam, Ctsl, Cdh20, Itga9, Hepacam, Pdgfra, Igfbp5, Pld1, Nck1, Dennd1b, Decr1, Ache,
Tgfb2, Capn1, Cd81, Has2, Cmtm6, Bmper, Itgav, Trh, Ptx3, Adgra2, Fmn1, Adam23, Flrt1, Sox8, Ccdc157, Pacsin3, Tlcd1, Tnip2, Slc48a1, Hopx, Kcnip3, Rerg, Rgs20, Layn, Cd38,
Samd5, Slc13a5, Crybg3, Cmtm3, Csgalnact1, Eps8, Il18, Glrx, P2rx4, Kcnk1, Wscd1, Gpr146, Crtap, Ramp1, Gpm6b, Stxbp5l, Prkcb, Fmo4, Cc2d2a, Elk3, Dbx2, Mgll, Arap1, Ass1, Paqr8,
Slc25a18, Shpk, Naprt, Asph, Vwf, Ptgr3, Plac9, Med12l, KIAA0040, Nim1k, Slc40a1, Axl, Gltp, Habp4, Tsc22d4, Spon1, Islr, Naga, Igdcc4, Mamdc2, Tmbim6, Grk3, Ets2, Grhl1, Hadh,
Iffo2, Chadl, Nherf1, Epdr1, Adcy8, Itprid2, S100a6, Ephb3, Col12a1, Gabrb1, Plbd2, Cald1, Foxo1, Parp4, Tprn, Phyhipl, Ca10, Gldc, Lamc3, Cybrd1, Mid2, Nfic, Epb41l2, Plcg2, Irf1,
Frem2, Prdm5, Mmd2, Bhlhe40, Vcam1, Rin3, Nrarp, Pla2g7, Gpld1, Tmem100, Klf9, Dock1, Mindy2, Gramd1c, Sfxn5, Syn2, Ccdc3, Cfh, Gal3st1, Txndc5, Adamts9, Serpine2, Rasa3, Hes5, Lama2,
Lrtm2, Afap1l2, Tnfrsf21, Omg, Sparc, Tbcel, Adam12, Ptprz1, Slc29a1, Slc16a6, Eif2ak2, Appl2, Asah1, C1galt1, Sds, Aldh6a1, Galnt1, Nckap1l, Prps2, Shisal2b, Plcb3, Slc2a13, Plekhh3, Syt9, Sdsl,
Hapln3, Ell2, Aldoc, Tspan33, Epha8, Agpat2, Gdf10, Shmt1, Slc12a4, Arhgap5, Wdr1, Pxn, C1qb, Arhgef4, Fgd6, Ca2, Sema3c, Adgb, Nhlh2, Mast4, Epm2a, Klhdc8a, Snx22, Fkbp9, Syk,
Tac2, Mfap3l, Slc7a5, Cxxc5, Angptl4, Kcne5, Fyb1, Gnpda1, Aldh5a1, Pmp22, Sesn3, Ddah1, Arid5a, Rhoc, Atp2b3, Slc26a1, Frmpd3, Dock10, Entpd2, Zbtb46, H6pd, Asrgl1, Cdc42ep1, Specc1, Rfx4,
Mnmip1, Col6a2, Slc35a3, Plaat3, Hdac9, Ptn, Paqr7, Cpd, Col4a1, Gpx3, Rbms1, Fbln2, Mfap4, Nceh1, Cda, Srxn1, Smpdl3a, Scn7a, Phka1, Gm2a, Hrh1, Tln1, Ppp1r14c, Ncam2, Nek8,
Rap1gap, Atp1b2, Tap2, Spock2, Mtss2, Btd, Pttg1ip, Shc4, Foxn2, Ndnf, Igdcc3, Fam20a, Kctd11, Serinc3, Nwd1, Camk1, Arid5b, Tank, Ak4, Tfeb, Rsad1, Galnt13, Kank2, Frzb, Clcn3,
Adam17, Ss18, Pstpip2, Prdx1, Vtn, Lman1, Id1, Adamtsl3, Timp3, Fech, Dab2, Prrt1, Nadk2, Pigq, Gpr180, Ermp1, Hexb, Adhfe1, Ncald, Dbi, Slc38a3, Hsd17b11, Zbtb4, Mfhas1, Me3,
Fkbp10, Bmpr1a, Gpr17, Bgn, Csrp1, Sgcb, Qki, Syne1, Lamp2, Myo6, Itgb5, Psat1, Inka2, Colec12, Cntn1, Bhlhe41, Cpq, Atp8b1, Lama5, Crat, Lama4, Aff1, Creb3l2, Clu, Slc20a2,
Obscn, Spry4, Grid2, Snx13, Efhd1, Bmp7, Desi2, Ppard, Col9a2, Matn1, Nsmaf, Cd63, Prox1, Olfml2a, Itpr2, Nebl, Dspp, Tnfrsf19, Slc24a3, Mro, Elapor2, Neu4, Arhgef26, Zdhhc21, Ampd3,
Dhrs2, Trmt2b, Map3k15, Ccdc88b, Klf3, Ssx2ip, Pdlim5, Tnfsf12, Mbnl2, Il1b, Isoc1, Cbs, Lpcat1, Igsf10, Fam120c, Plpp4, Slc35b2, Man1c1, Slc41a1, Slc30a4, Plxdc2, Tiparp, Sec14l2, Susd6, Agpat3,
Lrrc8b, Grin3a, Creg2, Qpct, Ntsr2, Ednrb, Gsap, Garnl3, Gpr155, Cpeb1, Plod1, Suclg2, Eda2r, Dipk1c, Lyn, Amz1, Ncan, Parvb, Acsl1, Pla2g3, Lims1, Rin2, Rassf4, Mapk4, Ndp, Ddr2,
Frem1, Crot, Nova1, Fam167a, Eva1a, Cx3cr1, Plxnb3, Gss, Trim25, Maml2, Bcl2l11, Rragd, Vxn, Fcgrt, Ggh, Thrsp, Jcad, Ugp2, Plekha7, Ccnd1, Itga8, Plppr5, Serpinf1, Calb2, Aard,
Matn4, Naaa, Smoc1, Emx2, Rab11fip2, Entrep1, Col9a3, Cbr3, Pde8b, Arl4a, Resp18, Notch3, Myh7b, Gfra2, Marchf8, Serping1, Ppic, Osbpl5, Hspb8, Adamts19, Nfia, Prss23, Nyx, Sgk3, Lnx1,
Gpcpd1, Antxr1, Sorbs3, Itga7, Mfsd1, Arln, Pdgfb, Gpr84, Arhgef19, Pias3, Dtna, Epas1, Hlf, Rgma, Htra1, Kcnd3, Junb, Zfp385b, Tgfa, Nr1d2, Lrp1b, Zfp36, Bcan, Fxyd6, Pdk4, Xylt1,
Adora2b, Tmem200b, Cpt1a, Cers2, Bag3, Selenom, Tnfrsf1a, Chd7, Fgfrl1, Astn2, Glce, Fam149a, Klhl5, Gpt2, Dusp14, Frrs1, Drd5, Tef, Sema3d, Insc, Thy1, Col4a2, Plec, Eeig1, Eif5a2,
Itm2c, Inpp5j, Tjp1, Hsd11b1, Tbc1d4, Zcchc24, Zdhhc22, Etv4, Slc1a4, Dzank1, Slc44a1, Lmcd1, Wnt5a, Snx8, Ifitm10, Ttyh2, Ldaf1, Cygb, Itpripl2, Kremen1, Man2b2, Nalcn, Ppp3cc, Shc2, Gatm,
Eepd1, Dynlt3, Tmem144, Sp5, Mlc1, Uap1l1, Nfe2l2, Plpp3, Prkd1, Sh3bgr, Myrip, Egr2, Slc6a1, Ppt2, Ccl2, Dennd2a, Adra2c, Sardh, Grik2, Prkch, Ide, Pter, Tmem163, Eya1, Plod2,
Gfap, Cspg4, Slc6a9, Pcdh10, Clmn, Fads6, Derl1, Grid1, Mavs, Gabrg1, Glis3, Cyp1b1, Cav2, Cd302, Slc1a3, Cd9, Vangl1, Septin2, Purb, Pgbd5, Ndrg2, Tspan12, Arhgap20, Tnc, Ostf1,
Dkk3, Tnxb, Laptm4b, Endod1, Sh3d19, Stxbp6, Vamp1, Csmd1, Wwp1, Ifngr1, Ssr3, Arpc1b, Septin8, Tatdn3, Lypd1, Odad1, Taf4b, Evi5, S100a3, Usp24, Glp1r, Fzd9, Olig2, Fam181b, Slc30a1,
Dmd, Sparcl1, Acadl, Lynx1, Sowaha, Bak1, Tpcn1, Abcb9, Adamts6, Abhd17b, Tmcc3, Disp3, Tom1, Asic1, Dap, Cavin3, Ak3, Tlr9, Creb3l1, Pex5l, Zfp36l2, Shroom1, Gsr, Qsox1, Prdx4,
Minar2, Zhx3, Tspan9, Gng12, Vnn1, Dusp3, Plcd4, Npas3, Kcnb1, Aldh1l1, Als2cl, Efemp2, Nacc2, Cyp7b1, Kcna2, Malt1, Anxa2, Tmem109, Akap7, Itga6, Slc6a11, Usp53, Itgb1, Grik4, Ugt8a,
Plscr4, Chrdl1, Polg, Pdlim4, Cebpa, Filip1, Ctsc, Tmem132b, Ppib, Ephx2, Dpf3, Nptx2, Stard13, Lamc1, Acsbg1, Tspan17, Mpdu1, Bmal1, S100a13, Gusb, Slco2a1, Snx25, Arsg, Olfml2b, Hydin,
Mgst1, Pign, Emid1, Kcnj10, Gpx7, Prkg1, Hsdl2, Plcd1, Cpe, Tspan15, Ginm1, Kbtbd11, Nanos1, Vav1, Slco1c1, Irf8, Zbtb7b, Cpne2, Slc1a2, Necab2, Gja1, Ctso, Per3, Glud1, Luzp2,
Sh3bp1, Samd3, Adcyap1r1, Trim7, B3galt5, Fabp7, Apcdd1, Chst2, Spata13, Tmem106b, Gldn, Il4ra, Nr3c1, Phldb2, Lhfpl2, Oaf, Vasn, Fam13c, S100a16, Kcnt2, S1pr2, Rcan2, Slc27a6, Selenop, Kif13a,
Arhgap31, Dgkz, Tpbg, Fut9, Pacsin1, Nid1, Plat, Irak1, Acadm, Fzd6, Gmnn, Synpr, P3h4, Clip4, Dll3, Sdc4, Fam184a, Lhx9, Cntnap1, Arhgef3, Znrf3, B2m, Tgfbr2, Trim9, Myorg

Down-regulated or lower (662):
Abcb6, Abcb7, Abr, Abracl, Abtb3, Acin1, Ackr3, Acly, Actl6b, Acvr1b, Adamts2, Adamts7, Add2, Adgrl2, Afap1, Aff3, Ago1, Ak1, Akap9, Akt3, Amotl2, Anapc5, Ankrd12, Ankrd13b, Ankrd34a,
Ankrd50, Ap1m1, Apbb2, Arg2, Arhgap23, Arhgap33, Arhgef12, Arih1, Ark2c, Arl15, Armc10, Arnt2, Arvcf, Asap1, Atat1, Atp2b2, Atrnl1, Atxn7l3, Avl9, B3gat1, B3gnt5, Bacc1, Bach2, Bcat1, Bcl11a,
Bcl11b, Bcl2l1, Bcl6, Bcl7a, Bcl9, Bcorl1, Bend4, Bend5, Boc, Brd1, Brinp2, Bysl, C2cd3, Cabp7, Cacfd1, Cacna2d1, Cacnb1, Cacnb3, Cacng3, Cadm1, Camk1d, Camk1g, Camk4, Camkk2, Camsap1,
Capn10, Cbfa2t3, Cbln1, Ccbe1, Ccdc120, Ccdc177, Ccdc9, Ccnyl1, Cd24a, Cdc42ep3, Cdh12, Cdh13, Cdh2, Cdh7, Cdin1, Cdk5r1, Cdkl5, Cdkn1c, Cdr2, Celf2, Celsr1, Cenpv, Cep131, Cep70, Chd3,
Chodl, Chordc1, Chrnb2, Ciapin1, Cic, Cited2, Clmp, Clvs1, Cmip, Cnksr2, Cnst, Cntn2, Crim1, Crmp1, Crym, Csnk1e, Csrnp3, Csrp2, Cul1, Cux1, Cux2, Cyfip2, Cyria, Cyth2, D630045J12Rik,
Dab2ip, Dapk1, Dazap1, Dbn1, Dbndd1, Dcx, Dennd11, Dgkg, Dhx57, Dlg1, Dlg3, Dlg4, Dlgap2, Dlgap4, Dmwd, Dpf1, Dpp3, Dpy19l1, Drp2, Dpysl3, Dync1h1, Dync1i1, Dync1i2, Edil3, Efnb1,
Efnb2, Ehmt1, Eif4ebp2, Elmo2, Elmod1, Eml2, Epb41l3, Epb41l4a, Epha3, Epha5, Erbb4, Evl, Ezh2, Fam110b, Fam124a, Fam8a1, Fat3, Faxc, Fbf1, Fbxl14, Fbxl19, Fbxo16, Fbxw9, Fer, Fezf2,
Fgd3, Fgf10, Fgf11, Fgfr2, Fhod3, Flrt2, Fn1, Fnbp1l, Fnip2, Fosl2, Foxg1, Foxo6, Foxp1, Foxp4, Frmd4a, Fscn1, Fsd1, Fsd1l, Fus, Fxr2, Rufy3, Fzd2, Galnt17, Gatd1, Gcg,
Gdap1, Gdi1, Gfod2, Gipr, Gmeb1, Gnao1, Gng3, Gpc2, Gpc4, Gpr161, Gpr21, Gpr22, Gpr85, Grik3, Grip1, Gsk3b, Has3, Hdac6, Hdgfl2, Herc3, Hivep1, Hivep2, Hmga1, Hnrnph3, Hnrnpm,
Homer1, Hs3st1, Hs6st2, Hsdl1, Hunk, Hycc1, Idh1, Igf2bp1, Igf2bp2, Igf2bp3, Igfbp3, Igsf9, Ina, Ing4, Inhba, Insm1, Ip6k1, Ipo9, Irgq, Isyna1, Itpk1, Itpr1, Itprid1, Itsn1, Jakmip1,
Jph4, Kalrn, Katnb1, Kazn, Kcng1, Kcnh3, Kcnk10, Kcnk12, Kcnq3, Kdm1a, Kdm4a, Kdm5b, Khdrbs2, Khdrbs3, KIAA0408, KIAA0930, KIAA1217, Kidins220, Kif21b, Kif26a, Kif2a, Kirrel3, Klc2, Klc4, Klf8,
Klhl29, Klhl8, Klhl9, L1cam, Lancl3, Large1, Ldb1, Ldb2, Ldlrad4, Lenep, Lhx6, Lix1, Lix1l, Lmnb1, Lmntd2, Lmo1, Lmo3, Lmo7, Lnx2, LOC728392, Lonrf1, Lpar2, Lratd1, Lrch2, Lrfn5,
Lrrc47, Lrrn3, Lsm11, Lsm14b, Ltbp1, Ly6h, Lzts1, Madd, Maf, Maged1, Map10, Map1b, Map2, Map2k6, Map4k3, Map7d1, Mapk10, Mapk11, Mapt, Mark1, Masp1, Mast2, Matcap1, Mef2c, Megf8,
Meis2, Mettl16, Mex3a, Mfap2, Mgat5b, Mib2, Midn, Mllt3, Mlxip, Mmp17, Mn1, Mog, Mon1a, Mpp2, Mpped1, Mpped2, Mroh1, Mrtfa, Msl1, Mtcl1, Mtcl3, Mtfr1, Mtmr14, Mtmr4, Mtmr7,
Myh10, Myt1l, Naa35, Nacad, Nagk, Nav2, Nav3, Nbea, Nckap5, Ncoa5, Ncs1, Ndrg1, Neb, Nedd4l, Nefm, Neto2, Neurl4, Neurod2, Neurod6, Neurog2, Nfasc, Nfatc4, Nfyb, Nicn1, Nkain2,
Nkain3, Nmnat2, Nmral1, Nnat, Nol4l, Nono, Nos1, Nova2, Npepps, Sf1, Nrdc, Nrep, Nrip1, Nsg2, Nuak2, Nudcd1, Numa1, Numbl, Nyap1, Nyap2, Nynrin, Ogdhl, Oma1, Oprl1, Osbpl6,
Otud5, Pacs2, Pafah1b3, Parp1, Parp6, Pbx1, Pcdh19, Pcdh7, Pcdh8, Pcgf3, Pcnx2, Pde4d, Pdzd4, Peli3, Pex6, Phactr1, Phactr3, Phc2, Phf1, Phf21b, Phf3, Phf8, Phrf1, Pias4, Picalm,
Pik3cd, Pitpnm2, Pja1, Pkdcc, Pak1, Plagl1, Plcl2, Plekhg2, Plxna1, Pnma8a, Podxl2, Polb, Polr3gl, Pop1, Pou3f1, Pou3f2, Pou3f3, Pou6f1, Ppfia2, Ppp1r1b, Ppp2r1b, Ppp2r2b, Ppp2r5e, Prex1, Prkaa2,
Prkar2b, Prkca, Prr12, Prrc2a, Psmb6, Ptp4a1, Ptprk, Pum1, Purg, Rab11fip3, Rab3c, Rabgap1l, Rai14, Ralgps2, Rapgef5, Rasgef1b, Rasip1, Rbfox2, Rbm10, Rbm24, Rbm6, Rec8, Rell2, Reps2, Rfx1,
Rhbdl3, Cck, Rnft2, Robo1, Robo2, Rogdi, Ror2, Rpgr, Rph3a, Rpp25, Rspo3, Rtf1, Runx1t1, Ryr3, Samd14, Sanbr, Sarm1, Satb2, Sbk1, Scrt1, Scube1, Scube3, Sema3f, Sema6c, Sla,
Serinc2, Serpini1, Sertm1, Setbp1, Setd1b, Sez6, Sf3a1, Sfrp1, Sh2b2, Sh3rf1, Shisa2, Shkbp1, Shtn1, Sik2, Sipa1l2, Sirt6, Skida1, Slc17a7, Slc26a7, Slc38a1, Slc38a2, Slc44a5, Slc45a3, Slc6a15, Slc8a1,
Slco3a1, Slit3, Slitrk1, Smarca2, Smarca4, Smarcc1, Smarcc2, Smarcd3, Smyd4, Socs7, Sorl1, Sort1, Sox11, Sox12, Sox4, Sox5, Spast, Spock1, Sptbn2, Srgap1, Srrm4, Srsf4, Ssbp2, Ssbp3, Ssh2,
Sst, St3gal1, St6gal2, St8sia1, St8sia2, Stac2, Stk32b, Stk40, Stmn2, Strbp, Syne2, Syngap1, Syt4, Taf15, Taok2, Tbc1d14, Tbc1d30, Tbcd, Tbr1, Tcaf1, Tcf20, Tecpr1, Tenm3, Tenm4, Tes,
Tesk1, Tgfbr1, Thbs1, Thbs3, Thsd4, Tiam2, Timmdc1, Tle3, Tmem108, Tmem150c, Tmem151b, Tmem169, Tmem178b, Tmem229b, Tmem74, Tmtc1, Tmtc4, Tnik, Tnrc18, TP53BP2, Tpgs2, Trappc14, Trim28, Trim37, Trim46,
Trim67, Triobp, Trmt1l, Trp53bp1, Trp53i11, Trpc4, Tshz3, Txlna, Ubap2, Ube2d1, Ube2ql1, Ube4b, Uggt1, Uhrf2, Unc13b, Unc5d, Uros, Usp21, Usp4, Usp43, Usp49, Ust, Vangl2, Vezt, Wasf1,
Wbp1, Wdr47, Wdr48, Wiz, Wnk2, Wnt7b, Wwc1, Xpr1, Ypel1, Ythdf2, Zbtb12, Zbtb38, Zbtb40, Zc3h13, Zc3h4, Zcchc14, Zcchc18, Zfp316, Zfp319, Zfp428, Zfp462, Zfp467, Zfp511, Zfp512, Zfp518b,
Zfp532, Zfp618, Zfp652, Zfp775, Zfp786, Zfp821, Zfta, Zmym2, ZNF23, Znrf2, Zswim4, Zswim5
